Organism: Homo sapiens
Source: Harmonizome dataset LINCS L1000 CMAP CRISPR Knockout Consensus Signatures
Set type: gene perturbation
Association: gene-gene associations by differential expression of gene A following perturbation of gene B
Measurement: gene expression by L1000 assay

Increased expression (250):
CA2, MAP7, CXCL5, TFF1, SERPINB5, ADM, PUF60, TSPAN8, S100P, NTRK2, ABLIM1, CD36, ITGA6, ATF3, CRYAB, LGALS4, GJA1, ALCAM, CEACAM1, HMGCS2, SLC4A4, LTF, CHAC1, PTPRN2, FABP4,
AKR1B10, HBB, GCNT3, KLK10, TPD52L1, LY75, GALC, TSPYL5, NRCAM, CARMIL1, ESRP1, KLK6, PDZK1IP1, TFF3, KLF6, PLP1, CCN2, DDX21, PELI1, NFATC3, AZGP1, CXCL8, PDE4B, GRIA2, GATM,
MARCKS, RGCC, PCSK1, KCNJ2, AQP1, HTATIP2, SGK1, NEBL, MAL, AKR1C3, ALDH5A1, VNN1, PSAT1, CEACAM5, SCGB1D2, HEY1, ANXA1, ACKR3, COBL, KLF4, CPE, TCN1, SOX9, GPRC5B, TYRP1,
C1orf115, ARL14, CDH17, EDNRB, CD40, CLDN10, KRT20, HEPH, CXCL12, SLC12A2, LASP1, TUBB2A, NFASC, CRISP3, CALB1, IRF6, IVNS1ABP, ATP8A1, H2BC5, ERAP1, GAL, SOX10, ATP10B, POLDIP2, ENPP4,
CTSS, IL1R2, CLIC5, RCAN1, GPR37, PCDH9, COL15A1, S100A12, EPS8L3, CLC, GRAMD2B, GPX2, FMO1, CPB1, CD59, PI3, TPD52, EGR3, CADM1, MT1M, BHLHE41, SLC16A1, CSF2RB, TICAM1, LRP2,
TARBP1, HBD, MAN2A1, PSMC3, POSTN, AGTR1, KRT23, ID4, CPQ, RHOF, HSD17B2, KLK8, ARMCX2, EEF1A2, NTS, MEN1, SKAP2, OPTN, GPA33, AGT, PEA15, CDKN1A, MUC13, ERAP2, MAP3K5,
UBQLN2, TFF2, RAB11FIP1, MYB, FCGBP, DOK5, APLP1, PPIF, POF1B, RAPGEF5, AZIN1, TP53I3, EREG, SERPINE2, B3GNT2, DDX11, KLK5, MYBPC1, IKBKE, LYVE1, CALCRL, USH1C, MGLL, MYO1C, BBOX1,
GPM6B, ZDHHC6, HSPA2, LXN, FAM171A1, FLNB, CSGALNACT1, FBN1, ASCL1, HSPD1, MSH2, SLC25A20, KRT81, SPON1, YWHAZ, GALNT12, AK4, ADAM12, P2RX4, SLC67A1, CEMIP, SOSTDC1, CLCA4, HSPA4, QPCT,
HBEGF, MAN1A1, SHC1, ZFP36L2, RPS6KA2, NDRG1, CLDN7, MCM2, ATP6V1D, LAMA3, RRS1, DSG3, PADI2, CLDN8, ADAMTS5, DEPTOR, BTF3P11, QDPR, ANK2, SST, FOLR1, ERBB4, SULT1C2, ARAP2, CAST,
MMP12, CEACAM6, SLN, ACAA2, MBD1, TCP1, ITPRID2, CNTN1, PLA2G2A, GPC3, RHOBTB3, COL3A1, DOCK9, ADD3, UGT2B28, HSPH1, STMN2, CHRNA3, ARNT2, OPHN1, MX1, H2AC6, MAP2K6, ACO2, EIF1AY

Decreased expression (249):
DEGS1, GNAS, GAPDH, PDGFC, CXCL13, NVL, SIX1, TSPAN4, PRPF4, GNG10, RAMP1, SERPINF1, TGM2, SLC5A6, AKR7A2, BPHL, CLEC11A, EMP3, CD9, TBL1X, CDKN1B, LPCAT1, KLHL23, PCP4, FASN,
POLR2L, KRT18, SFTPB, BCHE, PHTF2, NXN, SLIT2, TIMP3, CCL5, TNS3, DPM3, PEG10, CDCA4, NMU, PRKAR1A, TGFB3, TFPI, KLHDC2, CXCL9, CNIH4, WASHC4, ASPN, IGFBP1, ANXA6, SKP2,
GEM, NR2F1, TGFB1I1, OSBPL8, SFTPD, G6PD, WASF1, PTN, SSR4, SCAND1, SEMA4C, HAMP, SCD, NPTN, CCL19, FIS1, CP, PLAAT4, CYP1A1, HMGB3, SLC24A3, ERLIN1, NR2F2, MXRA7, NHS,
ALDH4A1, ESR1, FN1, S100A2, NETO2, PCLAF, LDOC1, CRY1, TUBGCP3, NDUFA3, LAMB1, FZD2, KANK2, PLPPR1, AP3S1, PAGE4, SMAD7, TRMT112, TACC3, CLGN, TPSAB1, FBN2, COPS7A, FAM216A, COG7,
PFN2, SEC23A, ADAM9, FAM13A, ABCA3, COL4A5, SNRPG, BCAT2, NOTCH2NLA, AKR1B1, ST6GAL1, GZMK, RIN2, FAM3C, DCXR, STK39, SYNGR3, NSL1, MBOAT7, ELK3, LRRC17, HMGB2, SQLE, CCDC92, RBL2,
PAK1IP1, CDC42EP3, TIMP1, NUSAP1, SCNN1A, RACGAP1, CHIC2, ZDHHC7, PLEKHO1, CYP2B6, WT1, PTTG1, TXNDC9, TNFRSF10B, UQCR11, MTMR1, SNRPD2, RAP2C, OTUD4, CTNNAL1, ADORA2B, PTK2B, BMERB1, TBCD, ANKRD10,
BBLN, TMEM184C, MGAT2, GPX1, PLAT, HLA-DQA1, TMX4, FBLN1, MEIS2, NDUFC1, INSIG1, IL7R, DHRS2, LSM7, FAM120A, F2R, CYP4B1, CKAP2, DCK, GALNT14, EDNRA, SUSD5, PKM, CYB5R3, HOXB2,
MEIS1, NUDT11, GNA11, ISCU, ARL6IP5, RNF139, CTSB, CENPU, TMT1A, ENC1, APMAP, AMIGO2, SIDT2, BRD2, NPC2, EML3, DCX, PDLIM7, PCNA, RNF130, WASL, VKORC1, RBPJ, COCH, MCUB,
AP2S1, FAM8A1, MSLN, SPTSSA, HOXB6, CAPZB, BPIFA1, ATP5ME, XIC, ENO2, ATP6V1G1, CROCCP2, FKBP11, UGCG, ANGEL2, MS4A6A, TPI1, SLC20A1, THAP7, PRDX4, SFTPC, CRIP2, SLBP, POLR1D, CDKN2A,
NDUFB1, ADH5, NUP54, BAD, CTSH, COMP, HLA-DPA1, SAMD4A, GRHPR, PNMA8A, TEX30, JADE3, SLC38A4, SNRPB, IL1RAP, RMI1, MMP11, PLD3, INTS6, SEC24A, HOXC10, DYNLT1, TMEM131L, GUSBP3

Set: MEFV
Mediterranean fever. This gene encodes a protein, also known as pyrin or marenostrin, that is an important modulator of innate immunity. Mutations in this gene are associated with Mediterranean fever, a hereditary periodic fever syndrome. [provided by RefSeq, Jul 2008] (NCBI Entrez Gene Database, 4210)
Link: https://ncbi.nlm.nih.gov/gene/4210
